# SLC25A20

Organism: Homo sapiens
Source: Enrichr library LINCS L1000 CRISPR KO Consensus Sigs
Set type: genes differentially expressed after knockdown, knockout, mutation or overexpression of the named gene
Resource: https://maayanlab.cloud/sigcom-lincs/#/Download

Up-regulated or higher (243):
FADS2, YBX3, DNMT3A, MRPS12, AUH, TRMT11, NUSAP1, CAV1, NDN, ABR, HOPX, IGFBP4, AHCYL1, MLLT10, CADPS2, CD40, HOXC6, DLGAP5, E2F8, LSS, RBPMS, DMXL2, PPL, ANP32A, ARL6IP5,
PRPF8, GRAMD4, COL4A5, CCND2, BCHE, CBX6, S100A9, WASF1, PPP4R3A, GLOD4, DBI, SETBP1, SERPINB3, CSAD, PRKCB, TNC, CYP26B1, PLPP3, KIF14, PNN, KRT6A, SERPINB4, FASN, APMAP, BUB1,
S100A8, POSTN, SCPEP1, RORA, CDH3, LY6D, PMEL, ITGA6, REV3L, CST6, KIF23, VLDLR, HPGD, GJA1, TMEM158, LYST, CHST2, UTP18, PLOD2, CCNL2, PILRB, PI4KA, NACC2, PFKP, CLCA4,
MAGEA6, SMC2, SYNGR3, NNT, KRT8, HACD3, HUWE1, KRT7, ZNF185, PBX1, IRF8, RAD23B, LOX, PMP22, DCLK1, SNX10, MYO5C, ZNF22, TP63, SLC6A8, ASPM, RETSAT, SLC25A1, GTF2H4, TARDBP,
SERPINB2, NHERF1, TOP2A, ABHD17B, PIK3R1, KRT15, FBXW2, RBM25, CXCL5, FADS3, CAPZB, AGR2, PGD, S100A7, ATP2B4, NAXD, GANAB, PRF1, IGSF3, SERPINB5, FUBP1, MCM3, RABL6, ENO2, SET,
DLG1, UBXN7, PDE8B, ECT2, MMP12, KRT17, KTN1, GABBR1, PLCB1, FNDC3B, FOXN3, CDC20, MAOA, PRAME, RNH1, TGM2, UPF3B, NINL, LMNB2, TRPM4, IKBKE, TIA1, HHEX, MAGEA3, SRSF1,
FADS1, BAG2, GZMH, SMARCA1, NKTR, ASPH, ANXA6, METTL3, SLC1A3, MREG, ARGLU1, CNN3, MPO, SLC17A7, ALDH1A2, KANK2, SLC25A6, GABRP, RNF130, MEX3D, KRT13, LIN28A, CD81, OTUD3, SCD,
MAGEB2, PPFIA4, HIRA, NPTXR, TMEM45A, NBPF10, BICD2, MGP, TLN1, SELENOT, NXN, DNMT1, CXCL9, LMNB1, SFRP1, ANKRD10, EFHD2, IMPA2, PRC1, TSPYL5, TMEM135, SLC24A3, CFD, USP34, BSG,
GLUL, HSD11B1, MIS18BP1, PNISR, SLC25A36, PTPRM, NTS, GALNT12, LMOD1, CITED2, GOLGA8A, AR, IRS2, CRKL, BASP1, SMYD3, KIF20A, NRN1, AKT1, LRRC8B, POLG2, ELP5, GSTA4, RARRES1, CENPE,
YWHAQ, APOBEC3B, ELP1, KCNN2, TRIB2, IDH1, NETO2, RHOA, P4HB, CAV2, CALML5, HDHD5, KRT19, ICMT, LMO4, NLRP2, ALG6, ALDH3A2

Down-regulated or lower (249):
ABAT, ACP5, ACVR1, ADD3, AGTR1, AKR1C1, AKR1C3, ALOX15B, ALOX5, AOC1, AQP1, AREG, ARG1, ATF3, ATP10B, ATP2B1, ATP5ME, ATP6V0B, ATP6V1F, ATP8B1, AUTS2, AZGP1, BAMBI, BCAS1, C3AR1,
C5AR1, C7, CADM1, CASP10, CCL20, CCN2, CD74, CDH1, CDH2, CDKN1A, CEMIP, CFB, CFI, CHN2, CHST15, CIAO2B, CKLF, CLC, CLDN3, CLIC5, CNOT4, COA3, COL11A1, COL14A1, COPZ2,
COX5B, COX6B1, COX7A2, COX7B, COXFA4, CPB1, CPE, CXCL14, CXCL2, CXCL8, CYB5R1, CYTL1, DACH1, DEFB1, DIPK1A, DKK1, DLK1, DLX2, DOK5, DYNLRB1, E2F3, ECM1, EFNB2, EGR3, EIF4E2,
ELF3, ELOB, EPHB2, ESR1, EVI2A, F2RL1, FAM171A1, FCER1A, FPR1, FRMD4B, FRZB, GALNT6, GAPDH, GAS2, GATA6, GCA, GIMAP4, GMFG, GNG5, GOT1, GPX2, GSTO1, HAX1, HBEGF, HERC6,
HIGD1A, HMOX1, HOXD1, HPSE, HSBP1, HSPA1A, HTRA1, ID1, ID3, IFI27, IFI35, IFI44, IFI44L, IFI6, IFIH1, IFIT1, IFIT2, IFIT3, IFIT5, IFITM1, IFITM2, IL1R1, IRF7, ISG15, ITGAV,
ITGBL1, JAM3, JMJD6, JUP, KCNE4, KLF10, KLF5, KLK10, KLK11, KLK5, KLK6, KRT23, LAGE3, LCN2, LGALS3BP, LGALS4, LIF, LIMS1, LMNA, LPAR6, LRRC17, LSM5, LST1, LY96, LYPD1,
LYZ, MAGT1, MDK, MSLN, MUC16, MX1, MX2, NAT1, NDUFB8, NEDD9, NFATC3, NFU1, NOX1, NR4A1, OAS1, OAS2, OAS3, OASL, PCOLCE, PDCD4, PDGFD, PDZD8, PELI1, PHLDA1, PLA2G2A,
PLVAP, PNPO, PPBP, PRG2, PSMB10, PTK2, PTPRN2, PTX3, QPRT, RAPGEF2, RCBTB2, RGS1, RNASE1, RPP30, RPS25, RPS27L, RSAD2, RTP4, RYBP, SAR1B, SCGB2A1, SCML1, SCRG1, SEC31A, SELENOW,
SERPINA1, SERPINA5, SFXN3, SGCB, SIRT3, SLC12A2, SLC25A14, SLCO3A1, SLPI, SNRPG, SNX11, SP100, SP110, SPAG16, SPINK1, SPON1, STAB1, SV2C, SYBU, TFR2, TGFBI, THBS1, THBS2, TIMM8B, TM4SF1,
TM9SF3, TMBIM1, TMEM140, TNFRSF10B, TNFRSF12A, TNNT1, TPPP3, TRAPPC2L, TRIM8, TRPS1, TSPAN8, TUBA4A, TUFT1, UBB, UBE2L6, UQCR11, UQCRQ, USP7, VDR, VNN1, WBP1L, XBP1, XPNPEP1, ZNF721
